ACAN
Homo sapiens, Harmonizome dataset LINCS L1000 CMAP CRISPR Knockout Consensus Signatures

aggrecan. This gene is a member of the aggrecan/versican proteoglycan family. The encoded protein is an integral part of the extracellular matrix in cartilagenous tissue and it withstands compression in cartilage. Mutations in this gene may be involved in skeletal dysplasia and spinal degeneration. Multiple alternatively spliced transcript variants that encode different protein isoforms have been observed in this gene. [provided by RefSeq, Jul 2008] (NCBI Entrez Gene Database, 176)

Link: https://ncbi.nlm.nih.gov/gene/176
Set type: gene perturbation
Association: gene-gene associations by differential expression of gene A following perturbation of gene B
Measurement: gene expression by L1000 assay

Increased expression (250):
IFI6 KYNU IFI44L RBM34 ISG15 MX1 HSPA1A COL11A1 GREM1 YTHDF1 RTN2 TGFBI IFIT1 LY6E CLC AHR SLC7A5 IFI44 TENT5A ACOT9 AMIGO2 EEF1A2 OBSL1 CXCL9 EREG
TMPRSS4 THBD NVL PAPSS2 MT1M ACKR3 TIMP3 S100A10 FTH1 KIF2C CD40 FN1 PLK2 FABP4 CADM1 SLC24A3 DKFZP586I1420 NT5E TNS3 BID BTG1 CXCL11 AMH KLF9 RSAD2
LIMCH1 L1CAM PDE4DIP SLC38A4 CYP4B1 TLR2 LOXL2 SLC1A1 CDV3 ZIC1 GOLGA8H PRKCA DSE BAMBI CXCL10 OAS3 GPX3 MX2 TFRC PPP1R3C SLC39A8 SOX9 ENPP1 MMP19 VEGFA
FOXD1 CHP1 CRELD2 ASPN SLC20A1 LCP1 SAT1 DYNLL1 SIK1 PPT1 SERPINB8 PSMA7 STC2 IFI27 LSM5 RFTN1 MIR22HG MN1 PLAAT3 MFAP3L FAM13A HERC6 PROM1 PSCA PLK1
SLITRK5 VIM RCAN1 SRM POSTN HSPB8 CAB39 ATIC NOTCH2NLA ZBTB35 ZBTB16 SDC4 CLCN4 HERC5 CCL15 KMO LDOC1 APOBEC3B ADAM8 SLC25A15 ASAP2 SAMSN1 IL11 PPP3CA SYNM
COL7A1 AVPI1 PDE10A MGLL NPIPA1 ID1 SLC22A1 IRS2 LXN IFIT3 RAP2A CEBPB CA2 ENO3 CDKN2A GOLGA8A IL7R GPRC5A EXOSC4 CCL8 ZNF512B ANXA6 DMXL2 THBS1 SLC19A2
MT1F SRC IGF2BP2 MFSD1 CD163 PCK1 PTP4A2 MARCKSL1 SLC75A1 SORBS1 TBL1X TPBG EIF4E2 RIN2 ANOS1 ARNT2 OAS1 NACC2 PPP1R14B PKM BANP TRPS1 SLCO4A1 PRPF3 ABHD4
IDO1 ASB9 ST3GAL1 COX17 BRD2 PCOLCE2 SLC4A4 C5AR1 SMAD6 STARD13 MT2A ATF3 BST2 CXCR4 AOPEP TMEM47 RABGAP1L DMTF1 HSPA2 NR4A2 KDM5A UFM1 MAB21L2 SFXN3 AREG
SDC2 RIPK2 CYP24A1 PTEN PFDN2 ARMC9 AGRN IRF7 DIO1 GSK3B INHBA PPBP NNMT TWIST1 MMP3 NBPF10 VANGL1 ASPH DDX21 MET SMYD3 MAFB PON2 PKD1P1 RXYLT1
CNIH4 IGFBP1 SNAI2 PIEZO2 PTTG1IP SLC31A2 TNNT1 GRB14 LPCAT1 CLEC1B DGKD CD14 EPYC TEX30 RABGAP1 FOSB BAG3 RNF128 HSPA6 FOSL2 DGKI NPTX2 GPX7 ACSL5 ACTN1

Decreased expression (250):
TACSTD2, S100A8, ZNF589, LTF, S100A7, ALDH1A1, CASP10, LCN2, NTS, KRT15, TNFSF10, SELENOP, NRN1, IKZF1, SNAP25, PDZK1IP1, KRT6A, SPRR1B, TUBB2A, HOPX, IKBKE, SYT1, FAM3C, GSTA4, KLK11,
AKR1B10, SFRP1, RNF167, ADGRL2, ALDH1A2, DSP, SPRR2B, POU2AF1, OLFM4, FABP7, S100A9, ADD3, GATM, LEF1, CCL20, CIAO3, SIRT3, RB1, CSTA, TCF4, CTNNAL1, CD200, ETNK1, FZD6, PI3,
PSMD10, ENPP2, GALNT6, VSNL1, MZB1, NMU, CAMP, FGFBP1, DPYSL3, DDHD2, KRT19, IGFBP2, SPRR1A, FGFR3, COL4A5, SPON2, TMEM176B, MOXD1, MAL, TMSB15A, CEBPA, TMEM176A, GPC3, JAM3, CDS1,
CCND2, FRMD4B, KRT5, NHERF1, DSG3, DPP4, ERLIN2, MDK, RAB11FIP1, SCGB1A1, ARHGDIB, PTPRN2, RBM3, CLCA2, ALG8, RASGRP1, PAK1, CLDND1, SFN, SEPTIN6, SPTSSA, TP63, TMPRSS11E, F2R, CX3CR1,
KRT1, IRF2, SERPINA5, LOXL1, DLK1, AGR2, CD27, ACTL6A, CEACAM5, KRT13, RDH11, CHIT1, H2AX, ITGA6, KLK10, AKR1C3, CD53, CDH1, KLK13, SSBP2, SDHD, CXCL8, TADA2A, FEZ1, TMEM135,
TMEM165, KRT6B, CHI3L2, GYPC, PLBD1, IRF1, GALNT7, MYB, HPGD, GLS, PTGDS, ETS1, DHCR24, IRF6, NDUFS7, SLC25A11, SORD, CD3E, CD2AP, WNT4, MGP, SERPINB4, EPHA1, NDUFA5, ACP3,
NUDT11, GSTP1, DNTT, LTB, KRCC1, CRK, UGP2, KLK6, POLE2, OGFOD3, TFF3, SPARCL1, COL1A2, CCP110, SERPINB3, RFC2, ALOX15B, PERP, DHCR7, YME1L1, SCNN1A, TSPAN6, MARCKS, SLC15A2, B4GALT6,
BEX1, CLCA1, LAMA4, DLGAP5, FPGS, CD2, SPRR3, PKP3, TMEM168, RHOH, MSMB, CD38, BCL11A, NPM3, MTERF3, TBC1D9, APOA1, KRT2, CD84, FXYD3, GAB2, GSTM5, RAB25, SASH3, HP,
UBE2G1, THAP12, SOCS1, CDH3, ACAP2, TIA1, ZNF107, DACH1, KLK2, UQCRC2, IL32, PSEN1, YWHAH, PKP1, ELOVL5, SMARCD2, NIPSNAP2, SERPINB9, ZNF264, BCL10, SPINK5, GLTP, DENND1C, NLRP2, EPCAM,
LPAR6, PCP4, ELK3, GNG4, RAD23B, AZIN1, IL2RG, F13A1, LY6D, CPOX, SPON1, CD46, NCAPD2, PACSIN3, SULT2B1, TCF21, SERPINA1, SH3GL3, LTA4H, SERPINA3, APOC1, NOVA1, MMP7, MED22, COG5
